Gene set: LJP007 A375 24H-dasatinib-0.12
Species: Homo sapiens
Database: Enrichr library LINCS L1000 Chem Pert
Set type: genes differentially expressed after treatment with a drug or compound
Resource: https://clue.io/

Up-regulated or higher (89):
- A2M (alpha-2-macroglobulin)
- ADD3 (adducin 3)
- ALDOA (aldolase, fructose-bisphosphate A)
- ARL6IP5 (ARF like GTPase 6 interacting protein 5)
- ASCL1 (achaete-scute family bHLH transcription factor 1)
- ASMTL (acetylserotonin O-methyltransferase like)
- ASS1 (argininosuccinate synthase 1)
- ATP2A3 (ATPase sarcoplasmic/endoplasmic reticulum Ca2+ transporting 3)
- ATRX (ATRX chromatin remodeler)
- BAMBI (BMP and activin membrane bound inhibitor)
- BBLN (bublin coiled coil protein)
- BEX1 (brain expressed X-linked 1)
- BEX4 (brain expressed X-linked 4)
- BLTP1 (bridge-like lipid transfer protein family member 1)
- BMERB1 (bMERB domain containing 1)
- C1RL (complement C1r subcomponent like)
- CAMK2N1 (calcium/calmodulin dependent protein kinase II inhibitor 1)
- CAPN3 (calpain 3)
- CCNG2 (cyclin G2)
- CD55 (CD55 molecule (Cromer blood group))
- CEMIP (cell migration inducing hyaluronidase 1)
- CEMIP2 (cell migration inducing hyaluronidase 2)
- CPD (carboxypeptidase D)
- CSRP1 (cysteine and glycine rich protein 1)
- CYBA (cytochrome b-245 alpha chain)
- CYFIP2 (cytoplasmic FMR1 interacting protein 2)
- DARS1 (aspartyl-tRNA synthetase 1)
- DDR2 (discoidin domain receptor tyrosine kinase 2)
- DMBT1 (deleted in malignant brain tumors 1)
- DYNLT3 (dynein light chain Tctex-type 3)
- ENC1 (ectodermal-neural cortex 1)
- ERBB3 (erb-b2 receptor tyrosine kinase 3)
- ETS2 (ETS proto-oncogene 2, transcription factor)
- FBN2 (fibrillin 2)
- FOXO1 (forkhead box O1)
- FXYD3 (FXYD domain containing ion transport regulator 3)
- GCC2 (GRIP and coiled-coil domain containing 2)
- GLRX (glutaredoxin)
- GSN (gelsolin)
- GUSBP3 (GUSB pseudogene 3)
- HLA-C (major histocompatibility complex, class I, C)
- ID4 (inhibitor of DNA binding 4)
- IDH1 (isocitrate dehydrogenase (NADP(+)) 1)
- IDS (iduronate 2-sulfatase)
- IGFBP3 (insulin like growth factor binding protein 3)
- LCN2 (lipocalin 2)
- LEF1 (lymphoid enhancer binding factor 1)
- LGALS3BP (galectin 3 binding protein)
- LTBP1 (latent transforming growth factor beta binding protein 1)
- MACF1 (microtubule actin crosslinking factor 1)
- MAGED1 (MAGE family member D1)
- MID1IP1 (MID1 interacting protein 1)
- MMP11 (matrix metallopeptidase 11)
- MOCOS (molybdenum cofactor sulfurase)
- MTUS1 (microtubule associated scaffold protein 1)
- MVP (major vault protein)
- NBPF10 (NBPF member 10)
- NR4A2 (nuclear receptor subfamily 4 group A member 2)
- OLFM4 (olfactomedin 4)
- ORAI3 (ORAI calcium release-activated calcium modulator 3)
- PBXIP1 (PBX homeobox interacting protein 1)
- PHKA1 (phosphorylase kinase regulatory subunit alpha 1)
- PPM1H (protein phosphatase, Mg2+/Mn2+ dependent 1H)
- PRAF2 (PRA1 domain family member 2)
- PRDX2 (peroxiredoxin 2)
- PTCH1 (patched 1)
- RBP1 (retinol binding protein 1)
- RETREG1 (reticulophagy regulator 1)
- RHOBTB3 (Rho related BTB domain containing 3)
- RHOV (ras homolog family member V)
- RNF128 (ring finger protein 128)
- S100A9 (S100 calcium binding protein A9)
- S100P (S100 calcium binding protein P)
- SCCPDH (saccharopine dehydrogenase (putative))
- SELENOP (selenoprotein P)
- SRRM2 (serine/arginine repetitive matrix 2)
- SSPN (sarcospan)
- SULT1A1 (sulfotransferase family 1A member 1)
- SULT1A2 (sulfotransferase family 1A member 2)
- SVIL (supervillin)
- TBC1D9B (TBC1 domain family member 9B)
- TENT5A (terminal nucleotidyltransferase 5A)
- TMEM45A (transmembrane protein 45A)
- VCAN (versican)
- WDR7 (WD repeat domain 7)
- WFDC1 (WAP four-disulfide core domain 1)
- WIPI1 (WD repeat domain, phosphoinositide interacting 1)
- WNT5A (Wnt family member 5A)
- ZFAND5 (zinc finger AN1-type containing 5)

Down-regulated or lower (74):
SPARCL1 NUP62 CKS1B PLK1 FSCN1 LIG1 PBK BTG3 PRC1 POLE2 ANXA3 JPT2 PCLAF FOXM1 FOSL1 STMN1 SMC4 KIF18B YKT6 HOXA5 CXCL12 USP1 AMIGO2 KRT7 DCK
ZNF22 ARHGAP29 HMGB2 GTSE1 VTCN1 CYCS BIRC5 HSD17B11 KIF23 PCNA SDC1 NDC80 TYMS EPHA3 MYBL1 CXCL5 CDK1 IGL KIF20A TPM1 NCAPG TRIP13 TOP2A CCNB2 CENPU
CENPA FOLR1 HOXC10 DLGAP5 ZMYM2 TMPO TM4SF1 CEP55 CDC42 GJA1 S100A2 HOXC6 TEX30 JCHAIN PXMP2 TTK MYBL2 BRCA1 CDC20 GTF3A UBE2C HDGFL3 CD69 CXCL6
